Gene list: CPC015 MCF7 24H-protriptyline hydrochloride-10.0
Species: Homo sapiens
Database: Enrichr library LINCS L1000 Chem Pert
Set type: genes differentially expressed after treatment with a drug or compound
Resource: https://clue.io/

Up-regulated or higher (17):
ADRA1A, ALDOA, ANXA2P1, ANXA2P2, BNIP3, C14orf93, CCKBR, CCL18, CLEC1B, DUSP7, GPR65, LAMB4, MAU2, OPRM1, PLEKHH3, SLC26A1, TMT1A

Down-regulated or lower (8):
- AP1S2 (adaptor related protein complex 1 subunit sigma 2)
- CDK10 (cyclin dependent kinase 10)
- ERG28 (ergosterol biosynthesis 28 homolog)
- FAM149B1 (family with sequence similarity 149 member B1)
- HTR3A (5-hydroxytryptamine receptor 3A)
- LHFPL6 (LHFPL tetraspan subfamily member 6)
- MTMR7 (myotubularin related protein 7)
- PPP2R5D (protein phosphatase 2 regulatory subunit B'delta)
